Gene list: TLK2
Organism: Homo sapiens
Source: Harmonizome dataset CM4AI KOLF21J CRISPRi Gene Perturbation Atlas
Set type: gene perturbation
Association: gene-gene perturbation associations by differential expression of gene A following perturbation of gene B
Measurement: gene expression by RNA-seq
tousled-like kinase 2. This gene encodes a nuclear serine/threonine kinase that was first identified in Arabidopsis. The encoded protein is thought to function in the regulation of chromatin assembly in the S phase of the cell cycle by regulating the levels of a histone H3/H4 chaperone. This protein is associated with double-strand break repair of DNA damage caused by radiation. Pseudogenes of this gene are present on chromosomes 10 and 17. Alternate splicing results in multiple transcript variants. [provided by RefSeq, Sep 2013] (NCBI Entrez Gene Database, 11011)

Increased expression (269):
CLIC5, GMNC, CDCP2, RPUSD3, HMGB1, AADACL3, BLNK, SLC25A41, GABRR2, CYS1, ZNF575, TMED6, UACA, NDRG1, MS4A4A, FAM167B, LILRA6, ZNF99, PLK5, TMEM31, CCDC198, WNT4, GYS2, CLDN18, PODNL1,
KRT78, FAM107A, ART1, CLEC12A, AFM, TNFSF15, TCEAL4, SLFN11, CNTNAP4, KLRK1, IGFL2, SCG2, ARV1, CHRNB3, MAP3K7CL, MYL9, ASB15, PARP3, TBX15, CLEC14A, GALR3, ADRM1, TDRD9, PTK6, RAB2B,
S100A7, TRIM42, GNG13, ANKK1, TM4SF20, DEFB124, OTUD6A, PTGS2, MYOM3, KCNJ8, LYVE1, ADH1A, HMGA1, CCL3L3, AVP, TAL2, SPDYE11, CIMAP1D, CYLC1, RDH8, WNT16, GRAP, HTR3C, HTR3E, GATA5,
GATA6, OR1R1, LTF, BEST3, TMPRSS4, ABCC12, LOC124906010, LOC122526780, CFAP97D2, PLPP4, FAM237B, TENT4A, IRAG2, ALDOB, OTOR, MLN, TBC1D3B, GPR85, TAS1R1, NR1I2, ANXA10, CKM, LOC124906892, CHRD, ITK,
CCDC17, CFAP99, PTPRH, OR2A1, DPF3, TMEM234, NPIPB9, STARD6, PTH, LRRC3C, C7orf57, BARX2, SBSN, CELA2A, GJD2, C1QTNF9, DNASE2B, SCRT1, HBA2, IL12A, RAD51AP2, EFCAB9, BTNL2, AQP8, C2orf66,
MAP3K19, LAIR1, CDH10, CLEC4C, EMP1, EDN1, EDN3, PDCD1, BOLL, FCN1, CMTM2, CLEC7A, LRRC36, SPZ1, FNDC9, KCNK4, OXGR1, C22orf42, NUPR1, AGXT2, SH2D1A, ORM2, ZNF213, IL27, ARHGAP40,
ETV3L, LRRN4, WNT2, SMPD1, EVI2A, IBSP, NT5C1B, LMOD3, MUC13, LIN7A, P2RX6, C20orf144, SST, C8B, HLA-DOB, PPIB, SIGLEC11, CHST5, CLCNKA, G6PC2, ITPKA, RBP4, PSD2, TMEM52B, MT1M,
NEUROD2, GCSAML, TRAF3IP3, CHRM4, SLCO1C1, NPR3, TECTB, OIT3, ALOX15B, FGF5, TECRL, LPAR5, POU3F2, RNF39, SOST, KIF4B, RPL36AL, YEATS2, TET1, PC, BEAN1, PPARG, CD48, BTNL8, RBFA,
RTRAF, SUMO2, ITGB5, MAN2C1, CD226, POLA1, NSMCE4A, HACL1, SEC13, FUOM, IFIT2, ARID5A, SELENBP1, RTL8C, NRP2, ZNF512, MKRN2, ARSJ, ZNF700, FLII, GINM1, TM4SF18, KCTD6, PFDN1, AASDHPPT,
MAF, NDUFAB1, PTMA, ACSBG1, MSANTD4, COCH, GRAMD4, PRDM11, CHMP2A, TTI2, KCNN2, NAGPA, C1QTNF4, SPECC1, ARL8A, RACK1, FMC1, RRP7A, TMEM91, NPIPB11, DDX60, ACTB, KANTR, RAP2C, CISD3,
PRDX1, DRC2, TMA7, NUDT8, ZBTB24, KIF26A, EEF1A1, ZSCAN21, RFWD3, KPNA4, C2CD4C, RPL15, TMEM70, PHRF1, DRAM1, SNRPN, BLVRB, CHCHD2, ZNF706

Decreased expression (119):
- JOSD2 (Josephin domain containing 2)
- DPEP1 (dipeptidase 1)
- IL20RA (interleukin 20 receptor subunit alpha)
- NEDD1 (NEDD1 gamma-tubulin ring complex targeting factor)
- FOXL2NB (FOXL2 neighbor)
- COPB1 (coat protein complex I subunit beta 1)
- ECE2 (endothelin converting enzyme 2)
- STAB2 (stabilin 2)
- RNASE4 (ribonuclease A family member 4)
- OGT (O-linked N-acetylglucosamine (GlcNAc) transferase)
- CDC16 (cell division cycle 16)
- FRAT1 (FRAT regulator of Wnt signaling pathway 1)
- RRAS (RAS related)
- GREM2 (gremlin 2, DAN family BMP antagonist)
- AKAP19 (A-kinase anchoring protein 19)
- PIWIL4 (piwi like RNA-mediated gene silencing 4)
- H4C16 (H4 histone 16)
- ASTN2 (astrotactin 2)
- ELP6 (elongator acetyltransferase complex subunit 6)
- IDH3B (isocitrate dehydrogenase (NAD(+)) 3 non-catalytic subunit beta)
- PKD2 (polycystin 2, transient receptor potential cation channel)
- DDX20 (DEAD-box helicase 20)
- FAT3 (FAT atypical cadherin 3)
- NHLH1 (nescient helix-loop-helix 1)
- SH3BP2 (SH3 domain binding protein 2)
- MOGAT1 (monoacylglycerol O-acyltransferase 1)
- MECOM (MDS1 and EVI1 complex locus)
- C11orf52 (chromosome 11 open reading frame 52)
- PTAFR (platelet activating factor receptor)
- KCNAB2 (potassium voltage-gated channel subfamily A regulatory beta subunit 2)
- TPH2 (tryptophan hydroxylase 2)
- CYP2A13 (cytochrome P450 family 2 subfamily A member 13)
- BNC1 (basonuclin zinc finger protein 1)
- SLC49A3 (solute carrier family 49 member 3)
- CNDP1 (carnosine dipeptidase 1)
- SPDYE9 (speedy/RINGO cell cycle regulator family member E9)
- LOC124902436 (talanin)
- NPIPA6 (nuclear pore complex interacting protein family, member A6)
- WDR64 (WD repeat domain 64)
- CPB2 (carboxypeptidase B2)
- TUBA4B (tubulin alpha 4b)
- FBLN7 (fibulin 7)
- IRF8 (interferon regulatory factor 8)
- THUMPD1 (THUMP domain 1 NAT10 acetyltransferase adaptor)
- SH2D7 (SH2 domain containing 7)
- P2RY8 (P2Y receptor family member 8)
- USH1G (USH1 protein network component sans)
- ZNF492 (zinc finger protein 492)
- KLK4 (kallikrein related peptidase 4)
- PSORS1C1 (psoriasis susceptibility 1 candidate 1)
- SMYD1 (SET and MYND domain containing 1)
- RBM20 (RNA binding motif protein 20)
- DRC1 (dynein regulatory complex subunit 1)
- GABRD (gamma-aminobutyric acid type A receptor subunit delta)
- KLHDC1 (kelch domain containing 1)
- IFFO2 (intermediate filament family orphan 2)
- HSD11B1 (hydroxysteroid 11-beta dehydrogenase 1)
- CD27 (CD27 molecule)
- RORC (RAR related orphan receptor C)
- PCDHGA7 (protocadherin gamma subfamily A, 7)
- LYL1 (LYL1 basic helix-loop-helix family member)
- FBXL22 (F-box and leucine rich repeat protein 22)
- UPK1A (uroplakin 1A)
- NRIP2 (nuclear receptor interacting protein 2)
- EPO (erythropoietin)
- KMT2C (lysine methyltransferase 2C)
- LAT2 (linker for activation of T cells family member 2)
- KLHL15 (kelch like family member 15)
- VPS52 (VPS52 subunit of GARP complex)
- CCNF (cyclin F)
- ITGB1BP2 (integrin subunit beta 1 binding protein 2)
- KLHL26 (kelch like family member 26)
- ELN (elastin)
- HASPIN (histone H3 associated protein kinase)
- DUS4L (dihydrouridine synthase 4 like)
- CRB2 (crumbs cell polarity complex component 2)
- C1orf56 (chromosome 1 open reading frame 56)
- SLC35B1 (solute carrier family 35 member B1)
- DOK6 (docking protein 6)
- ALPK3 (alpha kinase 3)
- PLCG1 (phospholipase C gamma 1)
- TLK2 (tousled like kinase 2)
- BAZ1A (bromodomain adjacent to zinc finger domain 1A)
- LIPT2 (lipoyl(octanoyl) transferase 2)
- MYO1B (myosin IB)
- WARS2 (tryptophanyl tRNA synthetase 2, mitochondrial)
- NEK6 (NIMA related kinase 6)
- PLEC (plectin)
- TP53BP2 (tumor protein p53 binding protein 2)
- FBLL1 (fibrillarin like rRNA 2'-O-methyltransferase 1)
- INO80B (INO80 complex subunit B)
- C1orf159 (chromosome 1 open reading frame 159)
- CFAP44 (cilia and flagella associated protein 44)
- PLPP2 (phospholipid phosphatase 2)
- MAPRE3 (microtubule associated protein RP/EB family member 3)
- SNRPB (small nuclear ribonucleoprotein polypeptides B and B1)
- ACOXL (acyl-CoA oxidase like)
- NPM2 (nucleophosmin/nucleoplasmin 2)
- TMEM115 (transmembrane protein 115)
- PPP1R35 (protein phosphatase 1 regulatory subunit 35)
- SCML2 (Scm polycomb group protein like 2)
- FAM135A (family with sequence similarity 135 member A)
- MYL5 (myosin light chain 5)
- MED27 (mediator complex subunit 27)
- CRISPLD2 (cysteine rich secretory protein LCCL domain containing 2)
- NPIPB13 (nuclear pore complex interacting protein family, member B13)
- QKI (QKI, KH domain containing RNA binding)
- ZNF443 (zinc finger protein 443)
- MIER3 (MIER family member 3)
- SMARCAL1 (SNF2 related chromatin remodeling annealing helicase 1)
- CYB561A3 (cytochrome b561 family member A3)
- GABRQ (gamma-aminobutyric acid type A receptor subunit theta)
- TAF1C (TATA-box binding protein associated factor, RNA polymerase I subunit C)
- ADAMTS14 (ADAM metallopeptidase with thrombospondin type 1 motif 14)
- FUCA2 (alpha-L-fucosidase 2)
- ACAA1 (acetyl-CoA acyltransferase 1)
- KIRREL2 (kirre like nephrin family adhesion molecule 2)
- STARD3 (StAR related lipid transfer domain containing 3)
- DNAJC14 (DnaJ heat shock protein family (Hsp40) member C14)
